Organism: Homo sapiens
Source: Enrichr library L1000 Kinase and GPCR Perturbations
Set type: genes differentially expressed after knockdown, knockout, mutation or overexpression of the named gene
Resource: https://clue.io/

Up-regulated or higher (300):
UBL3, TH, TNNI3K, KIAA0509, HDLBP, ABCF2, PPY2P, EXO5, GNB1L, PREP, GAL3ST4, TIAM2, RREB1, FBXL8, SSTR1, SLC1A3, NUP214, MBL1P, SIRT5, SHH, ZNF493, DFFB, PRM1, BZW2, ICE1,
NR2C1, N4BP3, MMP15, FAM182B, IFT54, TMEM39A, ATP1B4, SCYL2, RBMY2FP, OR7C1, SCAMP4, CNOT4, SEPTIN6, IL3, GUCY2D, MAGIX, PRDM16, RTF1, SIX2, ZKSCAN5, CMKLR2, PLIN2, OS9, S1PR1, KNL1,
ZNF235, LY6G6E, CRAT, ATG4B, FBL, C3orf36, AHI1, TEX14, DNAJB14, PKD2L2, TECTA, TEX41, KEAP1, CHGB, EPB41L4A-DT, TRIP11, ACTL7B, DDX49, ZC3H3, ZNRF4, SOX18, LOC57399, TOP3A, C19orf73, PAX3,
THBS4, CADPS, ST8SIA5, PCDHB17P, CNKSR2, CCDC40, IFT122, LOC257152, PCDHGA3, OR7A10, NCAPH2, PDE4B, ZNF571, SPIN2A, STARD7, ADRA1A, MMP28, NUDT7, A4GNT, MCF2L-AS1, PLSCR2, TBC1D30, KCNAB1, ZNF695, RFX3,
MFAP2, CHD2, POFUT2, CHRND, MORC1, FYN, ZNF551, DLGAP1, LMTK2, ZBTB33, ADGB, RPS2P45, LOC284244, ZSCAN5A, EHMT2, DTNB, NARF, RPL27A, SSTR4, RPL35A, RIMBP2, RPL38, DCLRE1B, ADISSP, PCDHGA11,
ERICH1, SATB2, KIF17, TSR3, DOC2A, TLE2, IZUMO4, ZNF214, RAG2, EVI5, ZBTB35, PRKCE, KCNJ5, BHLHE41, SYCE1L, BTN2A3P, EPHA3, URB1, LOC441601, LINC00588, MGAT4C, OGA, BAZ1B, RAVER2, ELF5,
TAF7L, NCLN, RAB30, MAGEB3, HCRTR1, NPR3, ACRV1, KCNK15, HES2, MMACHC, MROH7, ZFTRAF1, GRM7, CCDC15, CPEB1, PREX2, MAU2, RFPL1S, BBS9, BECN1, GOT1, MCAT, CYC1, ZFP69B, PRMT1,
PTPN1, EFNA2, RPS24, PIDD1, PCGF2, ZNF442, TOMM70, SLC4A5, CDH9, ZNF606, RIMS2, ADARB2, TLE1, MAGEB4, H4C1, ZC2HC1C, FDXR, EIF5B, AMOT, TASL, MAP2K5, SGTA, TEP1, SLC6A11, ZCCHC14,
RRP1B, ZNF484, ZPR1P1, VPS53, MAP3K13, MAGEA8, IQCK, DLGAP2, HEXIM1, RAD52, ALDH7A1, LAMC3, ERGIC3, LAS1L, DNAH7, OVOL2, AAK1, PPARA, HUWE1, ADAM3A, PTK2B, BTBD8, OR1E1, RBFA, FGF8,
SUV39H2, KRT85, LOC100130354, NDUFB7, ANGEL1, ASAP3, LRP2BP, C1orf115, CYP2A7P1, OCLM, TMC5, MLF1, PKP2, CFAP68, SLC22A2, STXBP1, MATK, ATP2B3, NPC1, ADRB1, FBXO4, MTRF1, HRH2, AKAP3, ASMTL-AS1,
ZNF460, GM2A, PRDM13, COX7C, RRH, CCDC30, TMEM161A, LOC441204, ANKRD36BP2, EED, TUBA1A, TBCC, CARF, RBM26, OR6A2, FUT7, MRPS18C, GDF15, LOC646934, SIL1, IL17A, SLC6A5, ALX3, MAPK4, MCF2,
PRIM2, FOCAD, LIAS, PCDH11X, ZNF586, MYCNOS, GRM5, RFX2, FBXW11, ARHGAP26, DNAJC28, VENTXP1, IFNA6, OSBP, HIGD2A, NFKB2, LDAH, SCARB1, TRIM48, LOC100507619, ZNF329, VN1R1, ZNF205-AS1, RPL19, INO80B

Down-regulated or lower (300):
ABCA3, ABHD6, ACADL, ADAMTS8, ADCY8, AIFM1, AKR1C1, AKR1C2, ALLC, AMBN, ANXA2P3, APOL2, ARIH2, ARR3, ARVCF, ASPH, ATP13A3, ATP5PB, ATP6V0C, ATP8B2, B4GALNT1, BBS10, BLVRA, BORCS6, BTF3,
BUB1, C13ORF41, CA5B, CABP1, CAPZB, CARD10, CARTPT, CAT, CCDC134, CCDC51, CCNL1, CCRL2, CCSER2, CEACAM3, CEBPG, CER1, CHRNE, CIITA, CLIC3, CLTB, CNGB3, COG2, COLEC10, CPN2, CPNE6,
CREBZF, CSDC2, CSK, CST8, CTC1, DCTN6, DDI2, DDR1, DGKA, DISC1, DMTN, DNAJB12, DNAJC8, DNM3, DRAP1, EBAG9, EDEM1, EEF1A1, EEF1AKMT2, EIF2AK1, ELP4, EMX1, ENTPD2, ENTPD7, EOLA2,
EPS15, ERCC8, ESRP1, EXTL3, FABP2, FASLG, FBXO41, FBXO9, FGF3, FH, FKBP9, FOLH1, FTO, FURIN, GABRA6, GALK1, GCFC2, GJA9, GLP1R, GLT8D2, GMEB1, GPATCH2L, GPATCH4, GRIK5, GRWD1,
GTF2A2, HECTD4, HOXC5, HOXD9, HRAS, HRH1, HTR6, HYAL4, IFI35, IGF1R, IGHG1, IGHV5-78, IGLL1, IL1RAP, IL1RAPL2, IL33R, IQSEC2, ITGAE, IVL, JADE2, JAG1, KAT6A, KBTBD4, KCNC4, KCNQ4,
KCTD20, KEL, KIAA1549L, KIFAP3, KIR2DL1, KLHL20, KLK5, KRT23, LAMP2, LAP3, LARP4B, LDOC1, LFNG, LINC00312, LINC01565, LOC100129648, LOC730101, LRP1, LRP5L, LSAMP, LSM14A, MAF, MAN1A2, MAP2K2, MAP3K10,
MAP6D1, MAPKAPK5, MAPRE3, MC2R, MGAM, MLL4, MMP11, MMP20, MPP3, MPRIP, MPZ, MSRB1, MTHFR, MTMR8, MUS81, MYL3, MYOG, NAA50, NAGLU, NCOA1, NCR2, NFX1, NIN, NOCT, NOL8,
NPEPPS, NPY2R, NRDC, NRF1, NSD3, NUDT18, NUMA1, OGFOD2, OMD, OR7C2, OSBPL10, OXCT2, PAX5, PBRM1, PCBP3, PCDH7, PDE11A, PGM5, PGRMC1, PHF2, PHLDA2, PIGC, PLD1, POLG, POLR1HASP,
POMC, PRDM11, PRDM14, PRMT2, PRPSAP2, PSD, PSD4, PSMB2, PSTPIP1, PTPRM, PUM2, PYGO1, RARA, REEP2, RERGL, RIMS3, RNF122, ROBO4, ROS1, RPL13A, RPL23A, RPL32, RPL41, RPL7A, RPLP0,
RPS10, RPS13, RPS18, RPS23, RPS29, RPS4X, RPS6, RPS6KC1, RRM1, RUNX2, SCAND2P, SDHB, SEMA7A, SENP2, SERPINA10, SEZ6L, SGMS1, SIGLEC6, SLC18A1, SLC48A1, SLC67A2, SLC6A4, SLC8B1, SMARCC1, SMPD3,
SNRPA1, SNTB2, SOX30, SPDL1, SPOCK2, SQSTM1, SSX5, SSX7, ST3GAL2, STAT2, STK11, STMN1, STXBP6, SYPL1, SYT13, SZRD1, TBC1D10B, TBX19, TCL1B, THSD4, THTPA, TMEM238L, TMEM50A, TMPO, TRMO,
TRMT2B, TSC1, TUBAL3, TUSC2, TYRO3, UBASH3A, UBE2E1, UBE4B, UBOX5, UCHL5, UCP3, UGT2B28, VSTM4, WDR6, WNT8B, ZBTB25, ZFP64, ZFPL1, ZMAT4, ZMIZ2, ZMYND11, ZNF35, ZNF536, ZNF562, ZNF639

Set: CACNA1D knockdown 96h HEPG2
